Organism: Mus musculus (genes given as human orthologs)
Source: ChEA3 benchmark signatures
Content: genes that go down after a single transcription factor is knocked out, knocked down or overexpressed (GEO study)

Genes (223):
ABCA3, ABCA7, ABI3, ACSS1, AICDA, AIP, AKAP13, ALDH2, ANXA2, AP1B1, APOBEC1, APOE, AREL1, ARHGAP17, ARHGAP4, ARHGAP45, ARHGEF1, ARHGEF3, ATG101, ATOSA, ATP2A3, ATP6AP1, BCL6, BCL7A, BICRAL,
BLK, BLVRB, BTG1, BTK, BTLA, C2CD2L, CACNA1H, CALM3, CARD11, CD19, CD2, CD22, CD37, CD52, CD72, CD74, CD79B, CD81, CENPS, CHRNB1, CHST3, CIITA, CNP, COMMD4, CORO1A,
COTL1, CPM, CSK, CSNK1G2, CSRNP1, CSRP2, CTSE, CXCR4, CYTIP, DDX17, DENND3, DGKD, DNAJC7, DNMT1, DOK3, DUSP2, EEIG1, EIF3F, EIF4A2, ELL3, ERP29, FAM76B, FCHO1, FCHSD2, FCMR,
FCRLA, FTH1, GGA2, GGNBP2, GLG1, GMIP, GNA13, GNAI2, GRK2, GTPBP2, H2AC20, H2AC7, H2AX, HDAC7, HERPUD1, HMCES, HVCN1, ICAM2, ID2, IFI27, IRAG2, IRF2, ITPR3, JAKMIP1, JPT1,
KLF2, KLHL6, KMT2A, LAPTM5, LAT2, LBH, LBR, LDB1, LMO2, LMO4, LPXN, LRP10, LY6E, LYPLA2, MAF1, MAN2B1, MAP4K2, MARK2, MBD4, MCL1, MIF4GD, MKNK2, MT-ND4, MTCH1, MTF2,
MTMR14, MXD4, MYL4, MZB1, NDUFA13, NRM, NUAK2, NUP210, OSBPL9, PAFAH1B3, PHLDA1, PIP4K2A, PLCG2, PLD4, PLEKHA2, PLEKHG2, POLD1, PON2, POU2AF1, POU2F2, PPP1R18, PRKACB, PRKCD, PRKD2, PRR13,
PRR14, PRR33, PSMD4, PTP4A2, PTPN6, PUF60, RASA1, RBM5, RCSD1, RETREG1, RFC1, RGCC, RGL2, RNF6, RNPEPL1, RPA1, RSPH1, S1PR2, SAMD9L, SAMHD1, SASH3, SCIMP, SERINC3, SESN1, SHISA5,
SIRT7, SLC38A2, SLC4A7, SLX4, SMAGP, SMARCD2, SMIM14, SNX2, SNX8, SORL1, SRPK3, SRR, ST6GAL1, STK4, STK40, STT3B, STXBP2, SUGP2, SYVN1, TAP2, TBC1D10C, TLK1, TMBIM6, TMEM184B, TMEM200B,
TMEM234, TMSB10, TMSB4X, TPD52, TPM4, TRIO, TRPV2, TXNIP, UBA52, UBA7, UBB, UBLCP1, UNC93B1, VPREB3, WAS, WBP1L, WBP2, XIST, YEATS4, YPEL3, ZBTB20, ZCCHC7, ZFP36L1

Experiment: MYC KNOCKIN MOUSE GSE39443 CREEDSID GENE 1847 DOWN
